Gene set: LJP005 MCF7 24H-mitoxantrone-10
Species: Homo sapiens
Database: Enrichr library LINCS L1000 Chem Pert
Set type: genes differentially expressed after treatment with a drug or compound
Resource: https://clue.io/

Up-regulated or higher (68):
- PLVAP (plasmalemma vesicle associated protein)
- SPON1 (spondin 1)
- COLEC12 (collectin subfamily member 12)
- EPHX1 (epoxide hydrolase 1)
- CAV2 (caveolin 2)
- SCNN1A (sodium channel epithelial 1 subunit alpha)
- RBP1 (retinol binding protein 1)
- FABP5 (fatty acid binding protein 5)
- SFRP4 (secreted frizzled related protein 4)
- TPP1 (tripeptidyl peptidase 1)
- NPIPB3 (nuclear pore complex interacting protein family member B3)
- ALDH5A1 (aldehyde dehydrogenase 5 family member A1)
- NLGN4X (neuroligin 4 X-linked)
- GPX1 (glutathione peroxidase 1)
- PECAM1 (platelet and endothelial cell adhesion molecule 1)
- FABP4 (fatty acid binding protein 4)
- FHL1 (four and a half LIM domains 1)
- SF1 (splicing factor 1)
- LPXN (leupaxin)
- GSTP1 (glutathione S-transferase pi 1)
- AOC1 (amine oxidase copper containing 1)
- ANXA1 (annexin A1)
- TFPI2 (tissue factor pathway inhibitor 2)
- H2AZ2 (H2A.Z variant histone 2)
- CSRP2 (cysteine and glycine rich protein 2)
- COTL1 (coactosin like F-actin binding protein 1)
- HLA-C (major histocompatibility complex, class I, C)
- MAP4K4 (mitogen-activated protein kinase kinase kinase kinase 4)
- SRPX (sushi repeat containing protein X-linked)
- ZSCAN18 (zinc finger and SCAN domain containing 18)
- ANO1 (anoctamin 1)
- HLA-DQB1 (major histocompatibility complex, class II, DQ beta 1)
- EIF5A (eukaryotic translation initiation factor 5A)
- COL6A1 (collagen type VI alpha 1 chain)
- VIM (vimentin)
- UCHL1 (ubiquitin C-terminal hydrolase L1)
- ALDH1A3 (aldehyde dehydrogenase 1 family member A3)
- FST (follistatin)
- TEK (TEK receptor tyrosine kinase)
- IGFBP3 (insulin like growth factor binding protein 3)
- MDFIC (MyoD family inhibitor domain containing)
- SERPINE2 (serpin family E member 2)
- TSPAN7 (tetraspanin 7)
- FOLR1 (folate receptor alpha)
- CAV1 (caveolin 1)
- G0S2 (G0/G1 switch 2)
- ID4 (inhibitor of DNA binding 4)
- MGLL (monoglyceride lipase)
- GSN (gelsolin)
- LAMP3 (lysosome associated membrane protein 3)
- CLGN (calmegin)
- TRA2A (transformer 2 alpha homolog)
- TXNIP (thioredoxin interacting protein)
- ACTC1 (actin alpha cardiac muscle 1)
- HLA-DQA1 (major histocompatibility complex, class II, DQ alpha 1)
- SFRP1 (secreted frizzled related protein 1)
- IGFBP2 (insulin like growth factor binding protein 2)
- PSPH (phosphoserine phosphatase)
- MFAP5 (microfibril associated protein 5)
- MSN (moesin)
- ANXA10 (annexin A10)
- CPM (carboxypeptidase M)
- CD36 (CD36 molecule (CD36 blood group))
- AKR1B1 (aldo-keto reductase family 1 member B)
- PLPP1 (phospholipid phosphatase 1)
- PLLP (plasmolipin)
- RRAGD (Ras related GTP binding D)
- COL1A2 (collagen type I alpha 2 chain)

Down-regulated or lower (50):
CCNA2 NET1 ADNP CDC123 HSPA1A KRT14 KRT19 SLC38A2 GDI2 SUV39H1 S100A9 NFKBIA GCH1 TLE1 PCNA HSPH1 NOL11 TIMM9 DNAJA1 ARPP19 CD24 TRIM2 IER3 IVNS1ABP LTF
MYC CDKN1B DDIT4 CKS2 IDI1 TLR4 XBP1 SERPINB5 DLK1 DNAJB1 MAPK6 TACSTD2 ABCF3 NRIP1 IGF1R HSPA8 LXN TASOR2 GATA3 CCNB2 SFN CYP1B1 BAG3 RPP38 JMJD6
